MGS579 Human myocardium dilated cardiomyopathy v healthy GSE21610
Homo sapiens, Enrichr library SysMyo Muscle Gene Sets

Study: GSE21610
Set type: genes differentially expressed in disease samples or models against controls
Resource: http://sys-myo.rhcloud.com/

Up-regulated or higher (170):
ABAT, AMIGO1, ANK2, AP3M2, APBB3, APOD, ARHGAP24, ARMH3, ASMTL, ATOSA, ATP6V1H, B4GAT1, BBLN, BBS10, BBS2, BEX1, BMP4, C5orf46, CBX7, CD302, CDKN1B, CFH, CLU, COPZ2, CPT2,
CRELD1, CRY2, CRYM, CTSF, CYB5R1, CYBRD1, DHRS3, DHTKD1, DKK3, DNAJA2, DNAJB6, DPYSL2, DUSP26, EIF1AY, EIF1B, EIF3J-DT, ENAM, EPHX2, EZH1, FAHD2CP, FAM110B, FAM217B, FAXDC2, FGF1, FMO4,
FMR1, FZD7, GAB3, GATA6, GLRB, GLT8D1, GPRASP2, HERC6, HRC, HSPB6, IFT20, IRF6, ISLR, KANK1, KDM3B, KDM5D, KLHL13, LGALSL, LINC01278, LMOD2, LRRK2, LTBP2, MAMDC2, ME3, MEOX2,
MLPH, MOAP1, MRPS2, MSS51, MTFR1L, MTURN, MYOM3, NAP1L2, NAP1L3, NAP1L5, NATD1, NCKIPSD, NECAB3, NFE2L1, NOL3, NPPA, NTN4, NUDT16, OGA, OMD, OSBPL6, P4HTM, PCCB, PCSK5, PEX1,
PIGT, PIP4P2, PPDPF, PPP1R3C, PRELP, PROS1, RAB33B, RECK, RETREG1, RHOBTB1, RNF20, RP11-111M22.3, RP11-166D19.1, RP11-532N4.2, RPS4Y1, RRAS, SAMD4A, SCN3A, SELP, SERPINI1, SIMC1, SLC25A11, SLC40A1, SLC67A1, SLC7A6OS,
SMARCA2, SMARCA5, SMCHD1, SMOC2, SNAP47, SORBS1, STXBP1, SUMF2, TANGO2, TAOK3, TBCC, TBCK, TBX5, TBX5-AS1, TCFL5, TERF2IP, TFCP2, THAP10, TM7SF2, TMED4, TMEM140, TMEM237, TMT1A, TOB1, TOGARAM1,
TOR1AIP1, TPRG1L, TRIM41, TRMT1L, TRNP1, TSR2, UBB, UBFD1, USP11, USP9Y, VPS52, WASF3, WDR48, WIPF3, YPEL3, ZBED8, ZMYND12, ZNF436-AS1, ZNF610, ZNF844
